endometriosis of ovary DOID-11432 human GSE7305 sample 939
Homo sapiens, Enrichr library Disease Perturbations from GEO

Study: GSE7305
Set type: genes differentially expressed in disease samples or models against controls
Resource: http://www.ncbi.nlm.nih.gov/geo/

Up-regulated or higher (320):
TMEM176A, MEIS2, NEK7, PLPP3, SGCE, DUSP1, CEBPD, CCNI, IGKV4-1, RPL36, ACTA2, LHFPL6, WBP1L, PLA2G2A, STAR, MYLK, SH3BP5, TSHZ1, SELENOM, HLA-DRB1, BNC2, TCEAL2, UGP2, EPHX1, HEBP1,
RPL36AL, SEC31A, RAB31, NEURL1B, AMIGO2, ADIRF, RPL22, CYP11A1, PTGIS, SPARC, RPL19, GNG11, MYL9, THBS2, SPARCL1, C1orf198, IGFBP5, BNIP3L, LBH, IFI16, GATA6, MGP, LXN, PDGFRA, TGFBR3,
RPL41, EPS8, TNXB, GPC6, SCN7A, FHL2, TCEAL4, PLOD2, CNN1, EPB41L4A-AS1, PEG3-AS1, CCDC80, VLDLR, CFH, C11orf96, FZD7, ZFPM2, NPM1, ITM2A, FLRT2, CCL2, NDRG1, LY96, NPTX2, PLSCR4,
CRIM1, RPL32, GSTA4, CD59, AEBP1, HSPA1B, OGN, SDCBP, FOXP1, IL6ST, TMEM176B, RPS27, SYNPO2, MYOCD, CDH3, FDX1, SERPINA3, NNMT, TSPAN8, COL6A3, RPL34, RPL11, PRNP, RPL27, RPL35,
FAM162A, TIMP2, MT-ND2, RTN4, DHCR24, RCAN2, C3, BST2, ZNF275, PDK4, CCN2, RPS21, G0S2, CD99, PALM2AKAP2, RPL9, MORF4L2, SCARB1, CPZ, NBL1, TCEAL9, CAPN2, IGK, TMSB10, EGR1,
RPL5, TCF21, MXI1, BEX3, SOD1, CCDC3, EIF1, SMOC2, CFHR1, HSPA1A, RPLP1, TCEAL3, SERINC1, IGHG2, SERPINF1, IGFBP4, BAMBI, PWWP3B, NOP53, KLF4, RPS20, NUPR1, JUNB, PRKAR2B, DCN,
CTHRC1, RPS25, SLC38A2, AREG, PAPSS2, RPS8, PDGFRL, MRO, MAP3K5, FOSB, SLC40A1, CPE, RPS23, PLTP, AOC3, GAS1, NEXN, CYBRD1, RPL30, GLUL, KLHDC8A, TOMM7, CITED2, SEMA3C, MT2A,
CSTA, HLA-E, RNASE1, EFEMP1, KCTD12, WWTR1, CSRP1, SERPINE2, C4A, TYROBP, PFDN5, CXCL12, S100A16, FXYD6, PLS3, RPL21, HSD11B1, RNASE4, DIRAS3, FOS, EIF3E, UBXN8, PROK1, FTL, RPS26,
TPM1, SH3D19, GPNMB, KLF2, NID2, C1R, VCAM1, HTRA1, ADAMTS1, CAV1, HIF1A, LYZ, CD302, MGC24103, CTSL, COLEC11, NAP1L1, RPL17, VIM, C1S, CHST15, HOXC6, MYH11, CD63, THBS1,
NFKBIZ, OPTN, ACTG2, S100A10, PROS1, ISCU, ATF4, CAMLG, MATN2, ANXA6, FKBP5, TPM2, ENC1, CYAT1, ABLIM1, RGS2, THBS4, RBP1, A2M, HLA-DPA1, SNHG8, LINC02381, PGM1, NUAK1, S100A6,
CYP17A1, NFKBIA, MALAT1, IGFBP7, IGKC, PLCXD3, DPYSL3, SLC25A3, RPS13, CREG1, FN1, CLU, RARRES2, PRELP, SERPING1, MYH10, TCEAL1, MGARP, NR4A2, ST13, MSMO1, SAT2, PSAP, TIMP1, FAU,
CALD1, RDX, FMO1, CLDN11, FMOD, TNFAIP3, LRRC17, DNAJB1, SLC16A9, KTN1, SNHG6, COL16A1, TAGLN, FILIP1L, HMCN1, DLK1, CSDE1, LAMB2, HSD3B2, AKAP12, DSTN, AOX1, CCNG1, CTNNAL1, MEG3,
VWF, VAT1, SELENOP, TMEM47, RPL23A, DPYSL2, XAF1, RHOBTB3, PDGFD, TPT1, HSP90AB1, PEG3, C7, LTBP2, IRF2BPL, LOC100509635, HLA-DRA, LTA4H, CCN5, HLA-DRB5

Down-regulated or lower (279):
MFAP2, CPM, HMGB2, ECHS1, RAN, PMEPA1, GNLY, ELAPOR1, ECI1, EEF1G, CLDN3, IGFBP2, PDLIM1, DEFB1, ANXA4, MMP7, PAM, SERPINH1, TMA7, IDO1, KPNA2, DSP, PAPSS1, RPL39, KRT19,
SET, SPINT2, PCNA, UBC, PFKFB3, VAMP8, LGALS1, HMGN2, TRH, GPX1, H3-3B, PFN1, TMSB4X, MME, YWHAQ, PPIA, TMEM258, PAEP, DNAJC15, HNRNPK, LIMS1, PIGR, CAPNS1, H4C3, ATP5MC3,
GCSHP5, EEF1A1, SSR2, ANXA2P2, CHCHD10, ACTB, DYNLT3, CMTM6, SPCS2P4, ALDH1A2, SRP9, HNRNPAB, TYMS, RAMP1, SERPINA5, CHCHD2, ISOC1, LAPTM4B, CRABP2, SEC11A, PTMA, ISLR, RPS18, CKS2, MAGED1,
SFRP4, ECM1, IRX3, GNAS, MAPK6, PPA1, ARF4, CD248, GALNT4, IGF2, LINC00621, PPP1CA, CDCA7, RPL6, COL3A1, MIR1244-3, OCIAD2, COL1A1, RPL29, COX6C, GCLC, DKK1, HSPA5, LOC100505650, SLC39A6,
IER3, RPL28, TUBA1B, TCIM, APEX1, MIF, OSR2, MT1F, LIMS3-LOC440895, LOC100505776, GSTP1, SH3YL1, ODC1, PGR, TMEM123, XIST, OSTC, CAPS, H19, FBLN1, DNAJC10, RPS3, MAL2, ASRGL1, UBB,
GABRP, RPLP0P6, TMED2, HOXA11, GLA, MRPS6, TMEM165, PCOLCE, ZWINT, HMGN1, ID3, ACSL5, C2CD4A, PAMR1, EIF4A1, SCGB1D2, PTCH1, TUBB4B, RPL10A, ATP5F1A, PDIA6, EYA2, NME1, DIO2, BASP1,
RHEX, SCGB2A1, RHPN2, TRMT5, HOXB2, NDUFS5, GAPDH, HERPUD1, SOX17, RPSA, TPBG, NXN, MMP11, SLC26A2, EMX2, SRSF2, EPCAM, ID1, LIMS3, ESR1, KRT18, CD24, MMP26, EEF1A1P9, REV3L,
STT3A, DDOST, SPP1, EDNRA, MEST, DYNLT1, TSPAN13, ANXA5, TAX1BP3, TXNIP, SAT1, MT-CO2, LUZP6, PENK, LUM, TMEM101, GZMA, CXCL14, MT-CO1, SLPI, WFDC2, P2RY14, TUBA1C, CNDP2, UCA1,
TPD52L1, SSR4, MSX1, MDK, CDK2AP1, RASD1, PLPP1, RPLP0, CDH1, PRDM1, COL5A1, PRXL2A, LAPTM4A, MEIS1, CPXM1, TUBA1A, WDR82, H2AZ1, ITM2B, TXN, COL7A1, VCAN, H3P6, APCDD1, RPS2,
MT-ND4, WNT2, NDUFB11, NDUFC2, HOXA9, PODXL, SLC25A6, HAND2-AS1, PGRMC1, DLX5, GJA1, ANAPC4, GPX4, MRPL3, PTMAP5, SRP14, HOXA10, C4BPA, HINT1, PPIB, PSME1, RNASET2, NREP, PERP, SLC34A2,
COL4A2, PCLAF, ZNF516, LDHB, DDX5, CD81, ALDH1A1, AGR2, PIK3R1, RND3, BTBD3, RPL12, IL2RB, CRIP1, COX8A, IGF1, WNT5A, TUBB, RRM2, ACTG1, TGFBI, COX7A2, CFL1, ANXA2, HBA1,
ERH, NHP2, STX18, UBE2E3
